Gene set: CRCGN017_MCF10A.WT.HP_24H:P24
Species: Homo sapiens
Database: Harmonizome dataset Carcinogenome Chemical Perturbation Carcinogenicity Signatures
Description: benzo[k]fluoranthene 11.22 um perturbation at 24 h in MCF10A.WT.HP (Carcinogenome)
Set type: small molecule perturbation
Association: gene-small molecule perturbation associations by differential expression of gene following small molecule perturbation
Measurement: gene expression by L1000 assay

Increased expression (1000):
GHR, AGL, MPC2, MEF2C, SNAP25, PPP2R5E, RELB, HOXC5, E2F2, COMP, CDKN1B, APOE, PPP1R13B, COL11A1, PARM1, MMP23B, PTK2B, ISOC1, TERT, SNAP91, PDGFRB, SLC24A4, RFPL3, RFPL2, STIMATE,
KCNA1, NFKBIE, NAP1L3, SEMA7A, SLC1A6, TAF5L, FOS, APOL5, PMFBP1, CHRNG, SEC14L5, NOS1AP, LYN, KCND2, KIAA1614, FGF22, NANOS3, THRB, LEFTY1, PIK3R5, CFAP45, ZPBP, PDYN, SLC9A3, OPN1MW3,
DAO, HIGD1B, CAPN9, TCP10L, ACVR2B, CHRM5, FSHR, CELA2B, CDH20, TSNAXIP1, NDOR1, MTMR10, PECR, MYBPH, GPR132, LDAF1, PRR14L, TPPP3, NMBR, ARMCX5-GPRASP2, GUCY1B1, OR10J1, PTPRD, NUAK1, RBPJL,
MYOZ3, PRH1-TAS2R14, SYN1, DYRK3, OBP2B, CFAP69, CA5B, RUNDC3A, CPSF4, NMNAT2, RCBTB2, HSF4, EGF, NXF3, BEX2, CPLX3, OR3A3, CCDC33, CCDC9, FRMD1, OR7A17, ACSM3, CNNM2, WRNIP1, TRIM13,
KLK14, NACAD, CAMKV, CNTN2, ASCL3, CRYBA4, PRKCQ, RAP1GAP, IKBKB, HTR1B, SLC2A4, RTN2, NRIP2, TBX2, ADM2, LGI2, GUCY1A2, KIF26B, MPIG6B, SCNN1D, BUB1B, XIAP, FILIP1L, FGF23, INSL3,
ITIH1, EMC10, PITX3, SLCO3A1, ARHGAP22, PLSCR2, P2RY6, AIRE, DNAH6, SH3BP5, BICRA, ZNF221, ZFPM2, OR10H3, ZNF280B, GRM4, KCNJ10, ZW10, STMN4, NEUROD2, ITIH4, TAF5, BEGAIN, TAS2R3, FSCN3,
LIN7B, HLA-DMA, HEYL, NPY4R2, ODAD2, AQP8, KCNAB1, EML2, MMP1, FOXJ1, SLC6A5, BLK, ZNF34, LYZL6, ZNF154, KCNA10, USP27X, CDH11, SSTR4, ACTL6B, NXPH3, HAPLN2, CA7, COL19A1, ZFP91,
SLC5A2, C5, PRSS50, PKDREJ, DCAF4, GATA1, MAG, GRIN2A, OBP2A, OPRD1, BSN, PRRG3, ZCCHC2, CSDC2, GPR21, TAS2R1, MOB3B, PTGIR, HTR1A, FNDC8, CSPP1, IL12A, PELI1, PCDHGA10, P2RY4,
VENTX, FCHO1, GPRC5D, AP3B2, SYNGR4, RASL11B, CCDC87, PRDM14, LOC102724652, CADM1, MPPED1, USP29, GFOD1, POU3F3, OR1G1, SYNDIG1, GHRH, TIPARP, PCDHGA8, PDE6B, SSTR1, DGKB, PTPN4, PYHIN1, NPAP1,
RHAG, CHRM4, GMPR, PPOX, HABP2, KLC3, GPR50, PRKCG, GNAT1, HTR1E, IL1RAPL2, GRM6, LY6G6C, GJA4, TAAR5, DNAH9, IFNW1, TENT4A, PTPRT, SARM1, CALHM2, RYR3, NALF1, MOG, VSX1,
CCDC40, KIF5A, PSPN, HIC1, MAPK10, NEUROG3, CCDC177, AANAT, RBFOX1, RGSL1, CYP7B1, CMAS, MMP17, GABRA4, TUFT1, GHSR, PRSS23, PPEF1, OR12D3, CRB1, KMT2D, LCN1, CCT8L2, MS4A5, NTNG2,
PLA2G7, RAPGEF5, IFIT2, GNG3, ETV3, BTG4, KCND1, JHY, CDK5R2, FFAR3, CYRIA, LY6G6F-LY6G6D, GNAT2, GRTP1, AIPL1, CAB39L, SMIM40, MAP9, KCTD2, GLI2, PRND, RFX3, IL25, CCDC81, GJC2,
IL7, GPR63, UBE2L6, ITIH3, AIFM2, SMNDC1, EFCC1, SCN3B, CETN1, PAX4, HHLA1, DRD2, DNAH2, DNAI4, MAMLD1, KLF15, CHRFAM7A, IFNA16, LHX3, RPA4, RAB11FIP2, RNF17, FGF16, SUPV3L1, SLC12A5,
CNMD, PRAMEF13, TESK2, BCAM, IFT56, IL20RA, TULP2, KCNAB3, OR1E2, CLDN6, KCNC3, EVC, PCDHGA1, ACTL7A, C2CD2L, MTSS2, BTNL2, H3-4, GUCY2F, FGL1, LALBA, GPT, RNF25, KCNA5, ARPIN-AP3S2,
TRHR, PDZD7, PPM1E, CRYBB1, MROH7, IAPP, KRTAP5-3, TMEM35A, SYNPO2, TRIM46, ADAM29, EMX1, RASAL1, INSRR, IL37, CHST1, RCVRN, GGTLC1, CELA2A, SH3GL3, TBL1Y, KCNJ4, ADAM30, NTN3, CADM3,
MYL9, RAB6B, ZIM2, RNASE12, UBQLN2, OR2S2, CBL, NCAM1, KCNQ3, OR1D4, OPN1SW, WNT3, TIMM22, RNF19B, SCAMP5, HTR3B, IFNA10, ARHGEF2, PLA2G4B, GRK4, SHCBP1L, ASIC3, HTR6, SIGLEC6, PGP,
TAF4B, IQSEC2, ZNF235, GP9, LAMP5, BBS9, CRLF2, RAPSN, MCHR1, KPLCE, SP4, F2RL2, QPCTL, ST8SIA5, FXYD7, PEA15, VWA7, PCDHB8, IFT54, PAX8, DOC2A, PDE12, DAGLA, GRK3, GALR3,
OR2H1, ANKRD37, SPAM1, UNC5C, PEX11A, GPRIN1, CABP2, GAS6, IGFBP3, GATA2, WNT2B, CCP110, ADGRB2, AJAP1, ACTL8, AIRIM, IZUMO4, PITPNM3, SYP, PAX1, SEMA6B, AGTR2, MOK, RRH, GRIA4,
CCL15, FOXH1, VSTM4, WNT6, LIN28A, HOXA3, KCNJ9, TSPAN2, GLB1L2, AMH, IFNB1, PHF13, SGCA, CTAGE1, TIMP2, CACNG1, CRX, BMP8A, TAS2R13, KCNA3, G6PC2, CPA2, CLDN17, DNAJC17, NHLH1,
DRD5, PRKCE, ATP1B4, TSKS, SLC7A2, DOT1L, CDON, PDGFRL, ZNF155, GSTT4, OR2W1, FSCN2, CHRD, DCX, ERBB4, TAS2R4, AP3S1, REC8, OR2C1, ST3GAL5, GSG1, ACTN3, PPP1R14D, CLDN11, GRM3,
OMP, GRM5, RPGRIP1L, ST8SIA3, ARL2BP, PRAMEF12, TDRKH, GPRASP1, EFR3B, CELA3A, MOGAT3, KSR1, GFRA4, EML3, PNLIPRP1, DTX3, GABRA1, GRIN2B, HHIPL2, KISS1, DOC2B, MGAM2, FAM163A, OR3A1, TRIM10,
HAO1, GFI1B, DLX6, SEPTIN4, PKIA, AMHR2, PRDM11, CHRNE, SHOX, ADAM9, PFKFB2, PHF24, H1-3, GRID2, CIBAR1, MTNR1B, GABRQ, GPR162, GADD45A, CST8, SLC18A1, LIMK1, CRYGA, IQSEC3, DIPK2B,
WFS1, GATA4, SLC6A7, KRT83, EPB41L5, MAPK4, ASPN, SCN8A, MYL4, WSCD1, COLQ, IRGC, UTF1, UGDH, SEMG2, SLITRK2, CACNA1B, H2BC3, BRDT, GLRA1, ZNF682, CNTNAP3B, CHRNA10, AMBP, CCIN,
DPYSL4, SLC66A3, SOX2, NELL1, SLC17A7, CTRL, CELA3B, TREX2, TMEM143, ITGB1BP2, PDHA2, FKBP6, GRM2, TMOD2, GK2, DNAI2, CDX4, SLC4A8, NPVF, ACVRL1, RECK, H2AP, PDE4A, CNTN5, OR1D2,
RAB31, PCDHGA9, TRPV2, PGM5, MC3R, ZMYND10, PPP2R3B, CTIF, MMAB, CHRNA4, GUCA1B, SLC7A4, PGK2, PREX2, ZNF507, ASIC2, GRM7, ADAP1, PIK3C3, CHRNB2, SLC20A2, CHRNB3, ZNF589, DGKI, OCM2,
HCRT, ZBTB3, PCDH17, LGALS9C, DNASE1L2, MYBL1, ABL2, VASP, TMEM151B, FBXO24, RAB21, LRCH1, KRT32, SERPINA6, ISL1, RAP2A, PGR, CDC25A, CEP164, FAIM2, SLC27A6, OLAH, AFF3, NYX, RDH16,
NTF3, NME5, RLBP1, SCG3, SLC24A3, SPTB, UCP1, ANGPTL8, THY1, SPATA31A3, FGFR4, CD207, GPR6, ZNF471, ATP2B3, SRY, COLEC10, PDE1B, NCAPH2, SYN2, DGKQ, NANOS1, CFAP46, SETD6, EXOC6B,
E4F1, GRIK4, ATRNL1, TREML2, LRTM1, TSGA10, ZNRF4, TIAM1, HAUS3, TEC, ZNF8, TCP11, SCN10A, ZNF180, TULP1, ATG10, ZFYVE9, NCR1, SERPINI2, MOBP, TRO, TRPV5, GABRR2, FZD8, OR11A1,
REM1, SCN11A, MAGEC3, ADAM22, CPNE6, HGFAC, DNAH17, PICK1, SLC30A4, TCEANC2, OVOL3, NRSN2, PLCL1, TRPV6, ENTREP2, OR1A2, UBQLN3, SH3TC2, H2BC6, FRMPD4, SPOCK3, JAK2, INHA, IRGQ, PRDM9,
SLC15A3, S1PR5, PCYT1B, PHKA2, NOTCH3, ISYNA1, CA4, KCNJ14, LAP3, CYLD, TAS2R8, DNAI1, TTBK2, SLC6A12, EYA3, FBXO41, CLEC4M, CCL2, TEX14, NR5A1, PRKACG, DLGAP2, EFCAB6, KANSL3, INA,
FHL5, CYLC2, GJA5, AGPAT4, NOVA2, GNB3, DRD3, KCNK12, SYNE1, DCAF13, PLA2G4C, TEX12, KCNB1, NEUROD4, THOC1, CA5A, KERA, SCN9A, NCR2, HPGDS, ADCYAP1R1, PAX7, GML, DNAI7, PCDHA2,
CNN3, TDRD12, MAGEL2, KRT35, GJA9, RPGRIP1, ONECUT1, EPHB1, GPR3, IL12RB1, BEAN1, ADAMTS6, CD177, PGAP4, NEU3, KRT33B, CSRNP3, SGPP2, TRPC7, RLN2, NHERF4, ASGR1, GAN, KCNQ2, JPH3,
CACNG2, GTF2IRD2B, CRHR2, TMSB4Y, ADAMTS13, MMP27, CRHBP, TAF1C, ANO2, MLLT3, CAMK1G, FKBP1B, RSPH6A, KCNE1, AMT, NIPSNAP3B, NMUR1, SLC66A2, B3GALT5, KRT36, DKK3, PLAAT4, AP3M2, RPL10L, LOC102723996,
TSPO2, ALX3, TAAR2, ANKS1B, CRYGB, UPK3A, STMN3, PPP1R2C, CUZD1, CDSN, LINC02854, JAK3, HSD17B6, GP6, C4BPA, ZNF749, LOC107985101, YOD1, TMEM231, GREB1, MUC3B, GDPD3, CDKL5, MDM2, GNA14,
PID1, ABHD8, PIGQ, SLC39A2, VAMP1, CHST4, TEX15, LOC102725023, PYCARD, THBS3, MAU2, OTOR, MMP2, DUSP21, PCDHA6, RAPGEF1, OR2J3, SPMAP2, RPS6KA6, SCN2A, ZNF550, MS4A2, ACHE, CALY, SSH1,
TAL1, HOXA2, NOX3, NANOG, FUT1, STX4, INPP5K, DNAAF3, KCNMB3, CNNM1, ABCC8, TEX13A, SCN2B, CCDC198, EDIL3, KCNE4, GAL3ST1, INHBE, GBX1, PAPOLB, SHOX2, ZBBX, TRPC3, KIF24, DNAAF8,
LOC124906280, GEMIN7, TAS2R16, ZNF343, CALCR, UNC13A, RAVER2, POLK, ANKMY1, ZNF549, CEP15, ARL4C, ODF1, ADGRL2, GIPR, OR2B6, RUSC2, MYLK, CNKSR2, SLC34A2, ENTHD1, DRP2, DLX5, MOCS1, BRS3,
IFNA21, PAX3, EDN2, CACNA1G, PRELP, PPP1R10, PROP1, SCRT1, ADCYAP1, TBC1D12, ZNF175, DKKL1, NFATC4, PPIB, RASSF8, POLD3, ANGPTL3, ASB4, EFNB3, GPR75, ZNF440, CFAP74, MPP2, RAB35, PRKG1,
SOX5, GAD2, PPIAL4H, FRMPD1, TLR6, FAABTP, ADAM21, AGAP2, ABCD2, PPP1R12B, ICAM1, CASS4, OPRK1, SORCS3, MEPE, RIT2, CDK3, FGF6, MS4A12, BARX1, CCDC28A, SLC8A2, ADAMTS12, CRMP1, FSTL4,
MAFK, RNF122, PTPRN, ZNF257, PPFIA3, ATP6V0A1, RGS4, PPP2R2B, OVOL1, SMG9, SLC1A7, LECT2, TRIM49B, NEU2, KLHL1, DDO, APOF, GDAP2, FEZF2, HOXB8, SMCP, GRK1, DRC4, GRAPL, CLEC10A

Decreased expression (489):
KIF20A, SLC25A46, UBE3C, LDHD, UQCR10, FABP5, DHRS7, OXA1L, ETFB, PUF60, SYPL1, AKT1, CCT5, ABCF3, MT2A, CARMIL1, TGFBR2, KRT14, ADH5, F8A2, MAPKAPK3, RPS6KA1, AMDHD2, POLR2I, MRPS16,
PIGP, TARBP1, NIPSNAP1, LOC112694756, KIF2C, BZW1, CDK6, LAGE3, OXCT1, CAPNS1, GFUS, ECH1, RBM42, TM9SF1, SACM1L, TIMM9, NNT, FPGS, CHPT1, PRMT5, EZH2, DDB2, ATP5F1B, PSMG1, GYS1,
NT5DC2, ANO10, SEC61A1, PCCB, UQCC1, MRPS2, ACOD1, CSK, ACY1, ARFIP2, TMEM185B, THTPA, MVP, RNASE7, STUB1, PAFAH1B3, NFKBIA, GNAI2, LASP1, SDR39U1, CAPRIN1, ELAVL1, UQCRFS1, LRP10, PCBD1,
MIS12, MAGEA1, LRBA, CLTC, IARS2, COMMD3-BMI1, FASTKD1, ALDH7A1, PSMD8, SPCS1, ITPRID2, SEMA4D, DCTD, EIF4EBP3, HACD1, ANKFY1, NCOA6, ZNF185, NHERF1, PALS1, MYO5C, GAA, CD151, LYSET, BCL7B,
COX5A, NDUFAF3, AURKB, PGM1, ALDH1A3, DYNC1H1, APEH, MICALL1, EHBP1, CDCA4, TMEM147, ORMDL2, BLCAP, CD164, C1QBP, CCT7, SF3A1, STMN1, SLC25A11, TAC4, WDR1, ZBTB35, ATP5PF, FARSA, GMDS,
TM9SF3, COPB1, GNPDA1, ARHGAP12, SRPRB, PITRM1, GALE, SIGMAR1, HLTF, HSPB1, NCBP2, MCUR1, TMEM168, OXLD1, LRPAP1, TWF2, REEP5, BCAP29, STXBP1, SSR1, IDE, ZDHHC24, APPL2, EXD2, GMPPB,
ALDH18A1, MT1X, NIPSNAP2, TM9SF2, YTHDF2, DDX1, CDC20, JPT1, SLC35F2, CD320, MRPS7, PUM2, RIC8A, CDCA3, TMCO1, CLOCK, RHOA, GADD45GIP1, PDF, HACD3, MAGEA12, SDHB, RALGAPB, NLRP2B, STX10,
PTER, TRIM28, GOLPH3, POP5, PLOD3, AFG3L2, COX6B1, CTR9, SEC23A, HSPD1, GGNBP2, ASF1B, HADHB, RBM14-RBM4, ACTN4, PGRMC1, IARS1, TUBA4A, STX1A, NME4, TMEM187, TMEM214, WASF2, PSMB8, ECD,
MTPAP, COMMD3, DYNLRB1, EIF4G1, MSL1, POLD4, PLK1, BTN3A2, CCNA2, CBR3, UAP1, TBP, ASCC1, HOXA1, MRPL12, ANXA2, CCR7, ADNP, TPX2, EPRS1, YIF1A, CDC123, BACE2, GRAMD2B, ABHD10,
FAM50A, DLGAP5, TSPAN4, SAC3D1, ATP6V0E2, DUS1L, TOP2A, USF2, CALR, RBM10, ABCE1, BCKDK, EVL, IRAK1, UQCRC2, SEPTIN6, PLIN3, UQCRC1, CARS2, SERPINB1, FZD7, GPAA1, CCNI, IDH3A, MAN2B1,
TSPAN3, KIF23, RPH3AL, PARP4, DBN1, SLC41A3, EIF5, CCT4, ZMYND11, PRKAG1, HDDC2, RMDN1, MMS19, ACTN1, MCTS1, CALU, FASTKD3, FASTKD5, WTAP, CST3, TUFM, ASCC3, ANAPC1, SERTAD2, CABIN1,
FXYD5, NFIL3, CNPY2, RAB5IF, PRPF8, NDUFS8, GTF3C3, MDH1, DCTN4, NPR2, TMOD3, MRPL3, XPO1, ATP5PO, NDUFB1, TIMM10B, CERS6, CENPA, TIA1, PTGES3, UBP1, KRT17, SREBF1, WDR83OS, VAT1,
YME1L1, SIRPG, CLNS1A, CH25H, SNX24, UCKL1, RPL8, INTS12, SELL, MARCHF7, TRIOBP, PCDHB16, BLVRA, S100A2, GOLT1B, DDIT4, B4GAT1, TPM4, NELFCD, APOO, TMED10, MRPL42, ARPP19, TMEM14A, ABITRAM,
CDK4, EIF6, SLTM, ZBED5, MEN1, PCNA, ANXA3, FOXD1, MAP3K2, SCRIB, ECI2, COQ2, LAMC1, SOX15, SRSF9, NMD3, PDK4, TTC19, STX17, OXSM, PARP3, CDK2AP1, ILK, SSBP1, EMC6,
PPP6C, FKBP3, RXRA, ECHS1, ZDHHC6, MYC, MAP3K6, RNF114, PFAS, TMEM267, MIA, SIRT7, SEMA3B, TACC3, CREG1, UROS, PAF1, CKAP5, SPATA20, ATOX1, POLR2L, PDCD5, HOXB7, PRPSAP1, NDUFB11,
RUVBL2, NPLOC4, CARM1, SCMH1, NCOA4, FAAP100, SHOC2, GOLGA3, KBTBD11, IFITM3, ASAP1, PSMB7, GTF2A2, SLC7A6, TDP1, RPS6KA3, LTF, RAN, ACTG1, KCTD5, GRSF1, PARP1, NCK2, B2M, FSTL3,
CHMP6, SRSF6, SPAG7, MCOLN1, ZNF207, SIGIRR, COL4A2, LOC100533997, SEC16A, NOLC1, CREB1, CS, CDIPT, HADHA, RNASEH2A, LBR, PBK, SNX17, BUD23, TMEM208, G6PC3, SH3D19, FOSL1, IFRD2, RTCB,
PDCD6IP, DECR2, KCNN4, MAGEA6, MED24, MRPS30, TNFRSF10B, MTA1, RUVBL1, GLT8D1, CLCA2, HMG20B, RBM39, POLR2B, PRELID3B, IGFBP6, NDUFA8, FOXRED2, CIRBP, EPB41L2, LSG1, MKRN2, SORBS3, PTBP3, TARS1,
ITK, TTC31, AP1B1, PFKP, POLR3D, APEX1, SNUPN, TTPAL, TEFM, LAMB1, LAPTM4B, ADO, GCN1, BCAR3, GMFB, PPP1CA, ADSL, MICA, MCM3, TIMM13, ALG9, UBA1, MICU2, TRPC4AP, SLC35A3,
SRSF2, PXMP2, NQO2, MTARC2, RTRAF, ALDH9A1, MGAT4B, TBC1D2, ATP6V0C, VPS4A, CDK7, POLDIP2, MTG1, ANP32E
